Gene set: RIPK1 knockdown 96h MCF7
Species: Homo sapiens
Database: Enrichr library L1000 Kinase and GPCR Perturbations
Set type: genes differentially expressed after knockdown, knockout, mutation or overexpression of the named gene
Resource: https://clue.io/

Up-regulated or higher (300):
TRIM10, FLJ11292, ZFP36, NLRP3, PCDHA9, KRTAP9-9, SLC25A5, FIS1, PPIP5K1, TTC22, VPS50, ZMAT5, GPR22, PCSK1, CYSLTR1, EPHA5, LOC729164, KHDC4, HR44, ARR3, OR3A1, TSGA10, ADPRH, AIPL1, PRPF31,
OMG, CCNP, CFLAR, ANKS1B, ABCC8, ACE, YY2, ARL4D, RFPL1, CCDC51, HS6ST1, TNNT2, RFX1, TNNI3K, TUBGCP5, RING1, SLC25A28, OAS3, CMTR1, PPY2P, SLAMF8, BCL2L2, PTPRD, RBBP9, SLIT3,
SSX3, LOC100505870, ENTPD7, ZNF221, GLRA3, SH2D3A, EIF3M, CDKL5, PSME3IP1, RPGR, VN1R1, EPHB1, ERAP2, DRD3, ATF7IP, FSCN3, MRPL41, CACNG2, OR3A3, VAX2, C5AR2, RNASEH2B, KRT19P2, ST8SIA1, UPK1A,
CABP2, AKAP9, CDC16, PAX4, CAPN9, ELOA2, CYLC2, SMIM2, TESK2, KRTAP2-4, CNOT4, KHDRBS2, AGRP, TEP1, ERN1, ATXN8OS, RRBP1, LUZP1, TCOF1, AKT2, NSUN5P1, TRMT9B, TAS2R8, TIPARP, LGI2,
NRIP2, RIT2, TAS2R14, DHX38, OR10J1, TRIM15, SMG7-AS1, IFT27, CYTH2, GRM2, KCNJ4, MGAT3, FAM120C, MARS1, PCDHB17P, FGF16, AMELX, RNASEL, IL25, HSPA5, ZNF355P, PPP5C, TBC1D2B, KIF13A, LCOR,
CAMK2B, SLC4A10, KLHL35, ZNF287, BHLHE41, PPBPP2, ABHD8, KIAA0509, CNN1, GLP2R, FOLR3, CARD8, FAM204A, MAP1A, TNR, CTRB2, TACR2, RYR2, TGIF1, PLEKHG3, MMP1, KRT9, PLPPR1, DIAPH2-AS1, COL19A1,
SPATA6L, SQOR, LLPH, MTRF1L, GRP, CRX, RGSL1, PCSK2, MAP2K7, TRIP11, TEX12, GFOD3P, MAPK8, SPATA20, FCAR, ADAM3A, IFNA16, TRMT2B, LAMTOR3, TAS2R3, DNAAF1, SPAM1, PSG2, PIK3R5, HSF1,
BEGAIN, ACYP2, ANGPTL2, HES2, PRR14L, CASP4, SMPD2, FASN, APC, KCNJ10, ADAMTS6, SLC68A1, PMAIP1, CLCN7, HEXA-AS1, ZNF440, RNF44, XCR1, NUDT7, PNLIP, ANAPC2, NDUFA5, ZNF215, CRHR1, DHX34,
KANK1, NEU3, TMEM143, LMOD1, CRYBB3, SH3GL2, LAPTM4A, CDIP1, EZR, CAMKV, ATP2B3, CRHR2, TACR3, ABCF1, CHRNB4, PMFBP1, FAS, RUSC2, CRYAA, KRT12, PDE7B, PDE6C, NRL, PUM1, GBX1,
ZNF214, FAM215A, AGL, TOP3B, GPR50, CCR3, DKFZP434C153, PDAP1, FCGR1A, NR2E3, PPIL2, NOX3, TP53I11, CCDC177, GATA2, PTTG2, NOSIP, GCHFR, DPEP2, OR2J2, BCL7A, KCNA1, VAMP5, NOL7, TLR3,
STRA6, SCAPER, LRP1B, SLC1A6, PHKA2, SPICE1, HTN1, KATNB1, CPLANE2, LOC100130331, AAK1, GPC1, RALYL, ASCL3, H4C1, ITM2C, TUBB7P, TUB, ATRX, SCGN, DACH1, SMU1, MAU2, TMEM8B, PI4KA,
DNAL4, OR2F2, BCL11A, FRZB, LOC100272228, IMPG1, LOC100288594, APOBR, COL8A2, RIMS2, GOLGA6A, UGGT2, GALNS, CDC14A, FLCN, PLA2R1, IFNA8, HTR2C, OR2C1, HEPH, MC3R, CARS1, KMT2D, UROD, EDEM3

Down-regulated or lower (300):
RPL21, APOBEC3C, MYL12A, NOP56, PKD2L1, SNX6, DBF4, BNIP1, TEDC2, NBN, VAPB, VTI1B, LRRC20, AOC2, SS18L2, NSG1, KCTD9, LRRC75B, BTBD7, KIAA0586, ADH5, APEH, WNT8B, CDH18, KRT8P12,
HNRNPUL2, CUTC, ABI2, CLDN9, MVK, LOC100129250, NUBP2, RANBP9, SNRPA1, DOCK10, TSPAN9, RPS4X, COA7, SCTR, FBXW2, NOS3, LOC100130741, PHLDB1, FAM114A2, CAPN7, HSF2BP, RPLP0, ZNHIT6, GAPVD1, MTHFD1,
NAA38, TG, AGPAT5, ATP5F1C, FEV, PCDHB12, ZNF444, BMS1, POLR3E, TADA2A, SUMO4, USP4, PVR, RNF121, ILK, POLR2D, SRSF5, YTHDF1, GPR45, FAH, PPP1R3D, FBXO21, CADM4, MRGBP, GABARAPL3,
HAX1, KCTD2, LSM14A, WDR4, KDELR3, PLA2G3, RBMS2, ATF7, CTNNAL1, ARPC5, FEN1, AKR1D1, TP53TG5, TADA3, MYCBP, E2F1, AGO2, PDLIM7, SLC25A3, GP6, HMGCS1, HOMER2, GLI3, PARG, COPS3,
RITA1, PSMA4, CKAP5, GCA, ASF1B, POGZ, MBL1P, TNFRSF4, PPP6R3, NMRK2, SORBS3, PROSER1, PRMT2IP, MRPS22, ELK3, SUMO3, RIC8A, RWDD2B, C11orf68, NACA2, IL17RC, NKIRAS2, CCSER2, RELA, NPEPPS,
SNU13, MADD, OAT, TDG, RNF10, LEMD3, ICOS, RAD51D, POLR2A, UNC119B, ZNF764, TLX2, ADAM19, SOAT1, ANAPC13, ZNF770, USP24, HDGFL3, SPOP, ZNRF4, SCT, SLC16A7, MTX2, CLCN1, FGD6,
SLC37A4, ARHGEF1, ERP44, POPDC2, GNE, KDM5B, PSMD4, CRYGC, COX11, RDH8, DCAF17, YWHAB, PAOX, RER1, KCNQ4, PCDHA10, ADAM20, NME7, PGAP1, MRPS16, C2CD5, USPL1, PLK1, NIPA2, WDR33,
TEFM, ANXA2P2, ADAMTS7, IGLV3-19, INPP1, CLUL1, SSR1, PIK3CG, SIGIRR, KIF5C, CSK, IFNA6, GLMN, BSCL2, ZFP64, PLK3, RFC5, PPM1F, ACTN1, PLCG1, RLF, UMPS, GPR171, ATP8B2, PKN1,
UBE2G2, SORBS1, PCNX2, ITGAE, SPEF1, EIF4E, TIMELESS, DDX24, WWOX, POLR3K, RPS6KB1, ERCC6L, RSRC2, RRP1B, CHEK2, PSMA3, DERL2, ATG2B, ALG5, AMHR2, GTF2E1, CLN5, UTP20, MAMLD1, BUB1,
CYB561D2, EDDM3A, ANKRD40, LSG1, PRMT5, TRMT112, UNC13B, GNA11, LOC100499177, OPA1, MAPK1IP1L, RPS29, ARHGAP10, HACD1, MYL3, ARID4B, ITCH, SUCO, TMX4, KRT3, ALLC, VPS4A, PPEF2, LIMK1, URM1,
MNAT1, MICU1, SUV39H1, PCDHA2, TRAF6, ATMIN, SHBG, HOXB3, AAMP, AKAP10, CYP2A13, UTP3, KLHL21, GLRX5, TMED10, KDM4A, CLSTN1, SLC25A11, GTPBP4, PUS7, HEATR3, OPRM1, H4C5, PRR7, ZNF408,
SLC45A2, MRPL49, DIMT1, HDAC1, SEPHS2, NFE2L1, AASS, TMEM38B, CCDC134, ITGB5, SREBF2, ADCY8, FGF21, ZNF142, ADK, GIPR, ARAP3, RPL11, ZBTB11, ZMYM4, SLC22A4, IARS2, PRPF18, LARP4, CCN1
